BRD-K37392901_-666_HT29_6.0_h_10.0_um
Homo sapiens, Harmonizome dataset LINCS L1000 CMAP Signatures of Differentially Expressed Genes for Small Molecules

Set type: small molecule perturbation
Association: gene-small molecule associations by differential expression of gene following small molecule perturbation
Measurement: gene expression by L1000 assay

Increased expression (167):
1060P11.3 ABHD4 ACSL3 ADM AKAP13 AKR1B10 AKR1C1 AKR1C2 ANXA1 AQP3 ARC ASNS ATF3 ATF4 ATP2B1 BACH1 BAG3 BCL6 BTG1 CAV1 CD55 CD9 CDKN1A CEBPA CEBPG
CHAC1 CHMP1B CHORDC1 CLU CREB5 CRISPLD2 CSRP2 CTH CTSL DDIT3 DDIT4 DNAJA1 DNAJB1 DNAJB4 DNAJB9 DUSP1 DUSP5 ECM1 EIF5 EMP1 EPAS1 EZR FADS1 FHL2 FN1
FOSL1 FOXO3 FZD7 GABPB1 GADD45A GADD45B GCLC GCLM GEM GUSBP11 H1-2 H2BC12 H2BC12L HBEGF HBP1 HERPUD1 HMGCR HMGCS1 HMOX1 HPSE HSPA13 HSPA1A HSPA6 HSPB1 HSPH1
IDI1 IER5 IFI27 IFRD1 IGHD IGKC IGKV1-5 IGKV4-1 IGL IGLJ3 IGLL3P IGLV2-23 INHBE INSIG1 IRF7 ISG20 JCHAIN JMJD6 JUN JUND KDM6B KLF10 KLF4 KLF9 KLK10
KRT6A KRT6B LDLR LMO4 MAFB MAFF MAP1LC3B MCL1 ME1 MED13 MIR22HG MMP11 NAMPT NFE2L2 NFIL3 NIBAN1 NR4A1 NR4A3 NXF1 ODC1 OSER1 PEA15 PHGDH PHLDA1 PKP1
PMAIP1 POPDC3 PPP1R15A PSAP PTP4A1 RB1CC1 RHOB RIOK3 RNMT S100A2 S100P SELE SERPINB2 SERPINH1 SERTAD2 SFN SIK1 SLC1A4 SLC30A1 SLC3A2 SLC7A11 SMOX SPAG9 SPARCL1 SQSTM1
STC2 STK17A TACC2 TGIF1 THBD TIMP3 TSC22D3 TUBB2A TUFT1 TXNL4B TXNRD1 UBE2B UGDH UPP1 VEGFA XBP1 ZFAND5

Decreased expression (54):
NPY EXOSC4 ZNF185 FARP1 SORL1 PIK3C2B IMP3 OLFM4 PEBP1 B3GNT1 GATA2 RPS11 HPGD EI24 ENPP2 SUV39H1 BHLHE41 KIF20A HOXA10 ANP32A CNPY2 SACM1L PTGS2 TFF1 IMPDH2
CCNA2 TMPRSS3 QARS SF3B3 SLC4A4 ARL6IP5 OPHN1 IER3 VTCN1 MSL1 CA12 MLEC DLGAP5 PROM1 TSPYL5 LY6E HES1 PLPP2 ICMT ADGRE5 RAB40B ERBB2 COASY DENND2D RARRES1
CENPA PPARG PLK1 ABHD10
